Organism: Homo sapiens
Source: Harmonizome dataset Tahoe Therapeutics Tahoe 100M Perturbation Atlas
Set type: drug perturbation
Association: gene-drug perturbation associations by differential expression of gene following drug perturbation
Measurement: gene expression by RNA-seq

Increased expression (100):
SERPINA1, SERPINE1, APOB, FNDC3B, C3, ELL2, SERPINA3, ERRFI1, VPS54, JMJD1C, MT2A, TF, RALGAPA2, LRRTM4, GPC3, FBF1, AFDN, FN1, TIMP1, ITGAV, GPAM, TRIM26, MDM2, ACSL4, CCL20,
ABCA1, PTPN12, CRLS1, PSME4, MAN1A1, MAP4K4, ARHGAP9, SVIL, RTN4, PRRC2C, ENO1, LRMDA, FHIP1A, A2M, SESTD1, PUM2, PTBP3, CFB, HIF1A, RNF19A, RPS6, SDC4, RB1CC1, GAPDH, MRTFA,
SLC6A14, LCOR, HSP90AB1, MATR3, APOA2, YAP1, RPL11, IGFBP1, PRAG1, EPS8, NRIP1, MLLT10, PABPC1, GOLGA4, KIF5B, TOP1, DSPP, MALT1, DSCAM, RPS12, WAC, MAP3K2, MED13L, PHIP, RBPJ,
NIPBL, TNFAIP3, ZNF292, CPE, USP3, GRK3, SNX9, ACTR3, UBA6, SOS1, QKI, AHR, PTK2, HLF, EEF2, ACSL3, TGFBR2, ARHGEF12, NCKAP1, CEMIP2, ROBO1, RPL3, EML4, USP47, IGF2BP2

Decreased expression (100):
IGF2, AKAP12, EHBP1, ASPH, GPC6, PDLIM5, INTS6, GMDS, ATXN1, RNF213, PLCB1, GBE1, FRMD5, NPAS2, CHST15, EXT1, SAMD4A, RIGI, AGAP1, MAGI2, GK, ATP10A, HSPA5, PTPRN2, PITPNC1,
ZBTB20, HDAC4, NABP1, RAD51B, CP, SLC9A1, NDRG1, SPSB1, MYO1E, SMAD3, ZSWIM6, ABTB2, SUPT3H, FAM107B, EIF4G3, UGDH, ZHX2, PALLD, KDM4B, PRKCA, PTPRK, ATF7IP2, STAT1, CRIM1, ERN1,
PARP14, HOMER1, ENKUR, HPCAL1, GCLC, PEG3, SP100, TIMP2, ALDH1A2, AGO2, FKTN, AHNAK, LRRC23, ACTG1, RERE, PLIN2, DST, LARGE1, BNIP3L, DNAH17, RALY, TNS3, SQSTM1, FLNB, TBC1D22A,
MAML2, HNRNPA2B1, MX2, EEPD1, ENPP1, MCL1, STK17A, RPS6KA2, COL7A1, PTCHD4, STC2, SLC7A11, CMIP, SLC16A3, SCN9A, RCC1, SLC38A2, IGF1R, SRGAP1, PMM2, GNB1, STK39, TRAPPC12, HIVEP2, CD55

Set: Thymopentin_HepG2/C3A
Thymopentin perturbation in HepG2/C3A cell line (Tahoe Therapeutics)
